Gene set: Pde10a druginhibition mouse GSE40377 sample 2914
Species: Mus musculus
Database: Enrichr library Gene Perturbations from GEO
Study: GSE40377
Set type: genes differentially expressed after knockdown, knockout, mutation or overexpression of the named gene
Resource: http://www.ncbi.nlm.nih.gov/geo/

Up-regulated or higher (308):
Rab3c, Actn2, Rasl10b, Tes, Nrtn, H3c14, Gstm6, Musk, Fpr2, Epha8, Nrn1l, Gad1, Gimap8, Cep72, Oprk1, Htr2c, Nnat, H2ac25, Lancl3, Sema3g, Dhx40, Epha10, Tmem35a, H2bc27, Gda,
Abcc9, D10Ertd638e, Crh, Tgfb1, 4933407L21Rik, Fnip1, Fam43a, Cckar, Dtnbp1, Tekt2, Chmp1b, Prkch, Agtr1a, Pcdhb5, Zfp760, Gm10710, Gad2, Dach1, 4930426D05Rik, Smtn, Syt10, H4c2, Filip1, Zdbf2, Abcb1a,
Dusp14, Dpm3, Lipt1, Col6a1, Gabra5, Kctd8, 1700008O03Rik, Actr3b, Esm1, Scrt2, Grpr, Ptprn, Gpr12, Sox17, Itm2a, 9430047L24Rik, Xlr4c, Synpr, Coq10b, Nrip3, Tpbg, Tm6sf2, Mir1931, Spp1, Tbc1d16,
4931432E15Rik, Tek, Ctla2b, Ppp2r5b, Loricrin, E430024C06RIK, Gnb4, Spc24, Blcap, Shcbp1l, Defb6, A330075M08Rik, Me2, Lmo2, Gucy1a1, Mest, Ctla2a, 3110040N11Rik, Vwf, Meig1, C030027H14Rik, Gpr153, Fgd5, Pde1c, Lrrtm4,
Mxd3, Gabrg3, D930002L09Rik, Spata13, Rgs10, BC028528, Trappc6a, Kctd12b, Gpat3, Sfmbt2, Coch, 5330430B06Rik, Zcchc12, Gm46901, Fndc1, Mcub, Elapor2, Reln, Amn, 2010204K13Rik, Thbs3, H3c2, Ccdc110, Gm10421, Perp,
Pacrg, Klhl13, Zfp503, Tm4sf5, Neto1, Doc2b, Hrh3, Tbc1d8, A330001L22Rik, Frem2, Tnfrsf8, A130040M12Rik, Grik5, C030007I01Rik, Wdr90, B930068K11Rik, Rps6ka6, H3c15, Cby1, Col4a2, Abhd12, Nus1, Tmem68, 1200016E24RIK, Pou3f4,
Atp10d, 130004C03, Rabggtb, Bmp2, Cpne2, 1500035N22Rik, Slc7a8, Amhr2, Hspa1b, Ydjc, 5730409N24Rik, Phactr1, Pdcd5-ps, Cyp39a1, Spink8, Aif1, Baiap3, Hs6st2, Fam163a, Gm4988, Col27a1, Fn1, Smpdl3b, Spint1, Ripor2,
Traip, Slc35f5, Six3, Zp1, Gm38457, 1300002E11Rik, P2ry14, Irak3, Sycp2, Tac2, Smim45, Myo3b, Ppp1r2, H2bc4, Slc39a8, Pcdh10, 2210008F06Rik, Pcsk9, Spink10, Klhl1, Col4a1, Cldn23, GM19586, Ddx4, Hhipl1,
Prss41, Wfs1, Unc45b, Kcne5, Scg2, Thpo, Pdyn, Lpl, Avpi1, Dgat2, Th, Shb, Tie1, Tmem41a, 3930401B19Rik, H2bc13, Ccr6, Strip2, 4930403O15Rik, Insyn2b, Sema3e, Ptpro, Dcbld1, Gm17396, Crlf1,
Ciart, Ceacam10, 9030425L15Rik, H1f2, Caln1, 3100002H09Rik, 1200015M12Rik, Atp23, Sack1d, Lratd1, Epha6, A430108G06Rik, Cartpt, Dchs1, Pgam2, Rps6kl1, Krt10, Per1, Rab40b, Snx31, Teddm3, Dleu7, Enpep, Rab9b, Aplnr,
1700023A20Rik, Pbx3, Col17a1, H4c8, Arg2, Yy2, Ramp2, Klhl14, Lgi2, Nudt11, 9030405F24Rik, Bex4, Gm527, Morc2b, Tspan4, Arel1, Gpr101, Alk, Fign, Zfp983, Nts, Hspa12b, Bbs5, Crym, Tomm70a,
6430514K02Rik, Adgrf5, Usp18, C030048H21Rik, Gdnf, Rap1gap, Hycc1, Plekhf1, Cftr, Cfhr3, Prkg1, Zfyve1, Tex15, 6230424C14Rik, Gm7536, Spata1, Entpd3, Rgs5, Plppr4, LOC548102, Rbm24, Gpr149, Cntn3, Tiam2, Jun,
Dlx6, H4c3, Gm10643, Shkbp1, Wdr17, H2bc22, AU023617, Dlk1

Down-regulated or lower (291):
C030009J22Rik, Fos, Kcne2, Apol8, Shisa4, Trpm3, 1700084F23Rik, Rbp4, 9530086O07Rik, Ttr, Prss12, Tafa1, Neurod1, 3110047M12Rik, Gm11266, Myh3, Necab3, Gask1b, Camkk2, Prr32, Elovl2, Fam81a, Tmem163, Nr4a2, Zbtb16,
Arc, Evc2, 6430598H11Rik, Tspan5, Slc22a4, AW495222, Folr1, Drc12, Acvr1c, Nfix, Fezf2, Cd59a, Slamf7, Npas4, Crhbp, Krt18, Fhod3, Slc17a7, Syt13, Olfm1, Cacnb3, Rph3a, Vxn, Ltk, Phex,
Rasl10a, Nupr1, 9630002A11Rik, Fxyd5, Slc60a1, Camk2g, Doc2a, Plk5, LOC665506, Col6a2, Cxxc5, Asic2, Tpm2, Aqp1, Sipa1l3, Cacng2, Npr3, D430041D05Rik, Slc26a4, Ccn3, Gm6556, Slc1a6, 6530409C15Rik, Litchi, Otx2,
Zfp40, Id2, Cacna1g, 4732423E21Rik, AI956758, P4ha1, Pamr1, Tnnc1, Pls3, Opcml, Sulf1, Ipcef1, Rasgrf2, Abi3bp, Arhgef25, Tshz3, 2900017F05Rik, Sema4a, Dkkl1, Syt17, Ptgs2, Prg4, Stum, Gm16233, 2900084O13Rik,
Tmem132d, Htr1d, Wfdc2, Neu2, Bdnf, Fap, Plxdc1, Fxyd6, Sidt1, Wnt10a, Mapk11, 9130024F11Rik, Coro2a, Ddit4l, Gm10700, Sez6l, Cux2, Lxn, Ago4, Cnih3, Defb1, Dubr, Mkx, Igfbp2, F5,
Cwh43, Wnt8b, Nr2f1, C030005K15Rik, Lrrc75a, C230085N15Rik, Zfp994, Hpcal4, Efhd2, Napepld, Fhl2, Slc16a6, Exph5, Myo16, Nrn1, Dgkg, LOC100505168, Maml2, Zbtb18, Vsnl1, Gng2, Cadps2, Gm13446, Neurod6, GM17456,
2900001G08Rik, Trpc6, Sytl2, Itga8, Bhlhe22, Col5a1, Kl, Grm8, Ptpn3, Zic1, Grp, C1ql3, Nxph3, Elavl4, Lypd6b, Enc1, Wnk4, Galnt9, Ecrg4, Sertm1, Chst8, Serpinb1b, Tbr1, Caskin1, Pcolce,
Dmkn, Kcns2, Nfib, Il20ra, Chrd, Mlip, Mia, Rlbp1, Sowahb, Trhde, Ankrd35, Slfn5os, 2900027M19Rik, BC068157, Rtn4rl2, Nuak1, G530011O06Rik, Cnr1, Stmn1, Sdk2, Myl4, Rdh5, Sncg, Vip, Ccn2,
Abhd11os, Acvrl1, Bag2, Dio2, Col8a2, Fxyd7, Ptgds, Cckbr, Cck, S100a10, Blnk, Rspo1, Tmem178, Il17rc, Ryr2, Sh3bp1, Sel1l3, Zfp811, Clstn2, Syt16, Nalf1, Rprm, Homer1, Slc13a4, Ifi27l2a,
Homer2, Ca7, Serinc2, Nell1, Calml4, Wnt4, Aifm3, Ncald, Slc47a1, Clspn, Syt9, H2-T11-ps, Kcnj13, LOC381765, Tmem267, Amz1, Kcnb1, Epop, Gm10501, Nptx1, Thbs4, Sostdc1, Steap1, Kcnt2, Igfbp6,
Cfap90, Frzb, Otof, 9330179D12Rik, Trp53i11, Grik1, Stx1a, Rimbp2, Cbln1, Dmp1, Shisa6, Tuba8, Ntsr1, Fibcd1, Fam163b, Satb1, Vwc2l, Igsf21, Kcnc4, Islr2, Slc4a5, Dkk3, Zfp758, Rasgef1c, Rspo2,
Satb2, Lix1, Islr, Cpne9, Ptprv, Zbtb8a, 6330563C09Rik, Nwd2, Fst, Prdm8, Klf10, Rtn4r, Fam78a, Plcxd2, Cbln2, S100a5
